# AB-72-EP76_1uM

Organism: Homo sapiens
Source: Harmonizome dataset NIBR DRUG-seq U2OS MoA Box Gene Expression Profiles
Set type: drug perturbation
Association: gene-drug perturbation associations by differential expression of gene following drug perturbation
Measurement: gene expression by RNA-seq

Dose=1uM, Prinaberel, Estrogen Receptor (ER) beta Agonists targeting ESR2 (Novartis, 656954)

Increased expression (11):
- CCT7 (chaperonin containing TCP1 subunit 7)
- GALR3 (galanin receptor 3)
- PLD6 (phospholipase D family member 6)
- MRPL37 (mitochondrial ribosomal protein L37)
- PHPT1 (phosphohistidine phosphatase 1)
- SHISA7 (shisa family member 7)
- TRPM2 (transient receptor potential cation channel subfamily M member 2)
- BLVRB (biliverdin reductase B)
- LSM7 (LSM7 homolog, U6 small nuclear RNA and mRNA degradation associated)
- SF3B6 (splicing factor 3b subunit 6)
- NT5DC2 (5'-nucleotidase domain containing 2)

Decreased expression (11):
NSUN2, WDR4, RANBP9, RPS27L, RCAN2, SEC61B, WDR59, NME1-NME2, ADNP2, CMPK1, TRIM3

Link: https://pubchem.ncbi.nlm.nih.gov/compound/656954
